Gene set: CPD002 PC3 6H-norgestrel-(-)-d-10.0
Species: Homo sapiens
Database: Enrichr library LINCS L1000 Chem Pert
Set type: genes differentially expressed after treatment with a drug or compound
Resource: https://clue.io/

Up-regulated or higher (48):
CCDC81, ELK4, BECN1, RARB, NR2F6, B3GALT1, LOX, DKC1, CHD3, ST3GAL6, BNC2, PMPCA, TCTA, CDC14B, CLDN7, SACM1L, ATP2C1, DSP, SNX13, NQO2, ENPP1, APMAP, ARMC1, NPBWR2, BMP7,
CDK17, APEH, EPS8, PNLIPRP2, TMEM230, GATA3, EMC7, PMP22, ITIH4, VPS26C, CD8B, ITGB3, MSX1, CTRB2, SPR, TLE6, TRAPPC3, IL16, ZNF443, EGF, FGF12, WASHC3, AKAP9

Down-regulated or lower (67):
- ABR (ABR activator of RhoGEF and GTPase)
- AKTIP (AKT interacting protein)
- ALDH18A1 (aldehyde dehydrogenase 18 family member A1)
- ALDH7A1 (aldehyde dehydrogenase 7 family member A1)
- ANGPT2 (angiopoietin 2)
- ANXA2P1 (annexin A2 pseudogene 1)
- ATXN2L (ataxin 2 like)
- BLMH (bleomycin hydrolase)
- BMAL1 (basic helix-loop-helix ARNT like 1)
- CAPN10 (calpain 10)
- CAPNS1 (calpain small subunit 1)
- CCR1 (C-C motif chemokine receptor 1)
- CDK10 (cyclin dependent kinase 10)
- CDK16 (cyclin dependent kinase 16)
- CHD5 (chromodomain helicase DNA binding protein 5)
- CNOT3 (CCR4-NOT transcription complex subunit 3)
- COMT (catechol-O-methyltransferase)
- DDX27 (DEAD-box helicase 27)
- ECEL1 (endothelin converting enzyme like 1)
- ENTREP3 (endosomal transmembrane epsin interactor 3)
- GAR1 (GAR1 ribonucleoprotein)
- GGCX (gamma-glutamyl carboxylase)
- GRIK1 (glutamate ionotropic receptor kainate type subunit 1)
- H4C4 (H4 clustered histone 4)
- HMOX1 (heme oxygenase 1)
- IFT81 (intraflagellar transport 81)
- IGFBP1 (insulin like growth factor binding protein 1)
- IL17RC (interleukin 17 receptor C)
- IL1R1 (interleukin 1 receptor type 1)
- INF2 (inverted formin 2)
- INVS (inversin)
- ITGB4 (integrin subunit beta 4)
- ITPR1 (inositol 1,4,5-trisphosphate receptor type 1)
- KRT31 (keratin 31)
- LIN7A (lin-7 cell polarity scaffold A)
- LOC100508797
- MARS1 (methionyl-tRNA synthetase 1)
- MLEC (malectin)
- NEU2 (neuraminidase 2)
- NFIB (nuclear factor I B)
- NIPSNAP1 (nipsnap homolog 1)
- NPRL3 (NPR3 like, GATOR1 complex subunit)
- NR2E3 (nuclear receptor subfamily 2 group E member 3)
- PAK4 (p21 (RAC1) activated kinase 4)
- PARD3 (par-3 family cell polarity regulator)
- PHC1 (polyhomeotic homolog 1)
- PIN1 (peptidylprolyl cis/trans isomerase, NIMA-interacting 1)
- PPP1R7 (protein phosphatase 1 regulatory subunit 7)
- PVR (PVR cell adhesion molecule)
- RASA1 (RAS p21 protein activator 1)
- RGS9 (regulator of G protein signaling 9)
- TADA3 (transcriptional adaptor 3)
- TCF12 (transcription factor 12)
- TMEM50A (transmembrane protein 50A)
- TRPM3 (transient receptor potential cation channel subfamily M member 3)
- UBE3B (ubiquitin protein ligase E3B)
- UCP3 (uncoupling protein 3)
- ZNF329 (zinc finger protein 329)
- ZNF839 (zinc finger protein 839)
- ZNF84 (zinc finger protein 84)
- ZNRF4 (zinc and ring finger 4)
- ZP2 (zona pellucida glycoprotein 2)
- ZRSR2 (zinc finger CCCH-type, RNA binding motif and serine/arginine rich 2)
- ZSCAN12 (zinc finger and SCAN domain containing 12)
- ZSCAN16 (zinc finger and SCAN domain containing 16)
- ZYX (zyxin)
- ZZEF1 (zinc finger ZZ-type and EF-hand domain containing 1)
